# CPC005 MCF7 24H-gw 5074-10.0

Organism: Homo sapiens
Source: Enrichr library LINCS L1000 Chem Pert
Set type: genes differentially expressed after treatment with a drug or compound
Resource: https://clue.io/

Up-regulated or higher (14):
PTK2B SH3BP5 CPNE6 DDX28 BAHCC1 FOXG1 CHN2 CASKIN2 BNC2 PROS1 NPRL2 USP14 DKK3 CDC42EP4

Down-regulated or lower (8):
PCLAF, NRG1, CXCL2, OR10J1, HOXA10, IGHM, PTMA, S100A13
